# DEFB4A

Organism: Homo sapiens
Source: Harmonizome dataset LINCS L1000 CMAP CRISPR Knockout Consensus Signatures
Set type: gene perturbation
Association: gene-gene associations by differential expression of gene A following perturbation of gene B
Measurement: gene expression by L1000 assay

defensin, beta 4A. Defensins form a family of microbicidal and cytotoxic peptides made by neutrophils. Members of the defensin family are highly similar in protein sequence. This gene encodes defensin, beta 4, an antibiotic peptide which is locally regulated by inflammation. [provided by RefSeq, Jul 2008] (NCBI Entrez Gene Database, 1673)

Increased expression (250):
CA2 MAP7 XPO7 LGALS13 TM4SF1 CLTB PXDN F2RL1 CHAC1 KLK10 MTUS1 BEX4 AKR1B10 MYOF NPTX2 AKR1C3 PROM1 CEMIP AREG AKR1C2 OLFML2A GSTP1 SSBP2 PLIN3 CDKN1A
SERPINB5 CLCA4 MFAP5 RAP1GAP2 ETS2 FXYD5 SLC38A1 FABP7 BTG2 SGCE AKR1C1 FLRT3 RAB11FIP1 HMOX1 AP1S1 GPA33 SIK1 TP53I3 KHDRBS3 MYO1B KLK5 POPDC3 ZBED2 STMN2 OAT
HTRA1 OXA1L TCP1 CRK TPD52L1 TIMM22 AK1 MRPL18 MYO1D DMAC2L LGALS4 HSD17B2 RRAGA ARMCX2 ALDH1A1 TSPO ADGRG6 PDGFD SOCS2 TNFRSF10B BAX CXCL5 DUOX2 SMC1A MS4A12
CTSZ GALNT14 ARMCX1 TNFAIP3 SST RXYLT1 SLC26A3 PLEK2 CYB5R2 CRYAB ELK3 KLK11 TPM4 TFRC GAS6 EHF CNOT7 CD200 ZMAT3 GPRC5A DTX4 EN1 VPREB1 ETHE1 SOX10
L1CAM CHMP2B NID2 SLC12A2 NRG1 DEFB1 ATP6V1A IL18 ZNF536 FLT3 SH3TC1 CAB39 DHRS2 DEPTOR DDX21 BTG3 LAT2 ZFP36L2 EIF5A POLDIP2 POLR2I TRIM16 GULP1 NLRP2 KLK7
CTSS MALL IRF4 PGAP4 COL9A3 BLNK TSPAN3 ANXA3 PNMA8A TMBIM1 PEA15 TBC1D9 DEPP1 PLK1 TPM2 CDH13 ADGRE1 ATP10B MLXIP AHNAK2 RAP1GDS1 MIA WDR7 MBD2 AKR1B1
PRSS3 SRC IGLL1 SELL CDC42 RAB1A EPB41L1 CAPNS1 STS IGFBP6 GJB3 EEF1A2 MYH10 KRT81 HOXD1 PERP PSCA EDN3 FABP5 FGFBP1 DSG2 CTNND1 ERCC1 DCTN6 VAMP8
STX12 ATF3 KRT7 ATP6V0B ID3 SMCO4 MVP CHST15 FA2H THBS2 ANXA2P2 RTN4 LITAF PBK S100A8 PLLP SGK1 CTSE ASS1 NNMT SLC31A2 PRRG1 MACIR AKIRIN1 EPB41L4B
STON1 CCND3 RCAN1 BHLHE41 TFAP2C STEAP1 LMCD1 MED6 TRAF3IP2 DSE SNHG14 GAS1 PPP2CB PGF ZNF91 CRABP2 INPP4B PDCD4 TNIP1 AQP8 IFNGR1 CA4 PTPRE PELI1 ADA
TRIM29 DHRS9 BICC1 COPS7A NXN CYREN LIMK2 IFT57 CNTN1 MAP1LC3B TAGLN3 EXT1 ANXA4 SLC7A11 AGPAT5 INA RPS6KA3 ACTB YWHAE AGPS ARL14 CXCL10 GSPT2 RNF103 ALCAM

Decreased expression (249):
NFATC3, CCL5, PTCH1, AKAP8, CCL4, AQP3, GZMA, CST7, TBL1X, KDM5D, HOPX, C1R, SRGN, EIF1AY, PLCB1, MYBL1, ENO2, NELL2, DEGS1, GNLY, NKG7, AKR7A2, P4HB, RHOB, BCHE,
IGFBP5, KHK, MEIS2, LRIG1, LPCAT1, TFF3, AKR7A3, S100P, PLTP, IL2RB, XCL1, DMBT1, CD8A, MLPH, LTF, IGF2BP3, LGR5, USP18, PRKCB, HS2ST1, RAPSN, GZMH, TM7SF2, KLRK1, TCN1,
NPC1, VEGFA, PDGFC, BPHL, RNF167, RRS1, C1S, DDAH1, TYROBP, AQP9, RAMP1, NVL, LYST, SKAP1, BST2, SMCHD1, ALDH4A1, IL17RB, WASHC4, CDC42EP4, IFI27, NR2F1, APOBEC3G, FCGR3B, FRZB,
RESF1, SOBP, FBLN1, SCD, TARP, GABBR1, DDX3Y, CYP4F3, WT1, PHF1, PRF1, RACGAP1, HAL, G0S2, CDH3, COLEC12, DBF4, RNF43, TPSAB1, QSOX1, LTBP1, ENC1, PRKDC, NBEAL2, TTC38,
CCL2, COL1A2, TFPI, COCH, RARRES2, MDC1, CAMK1, TMEM45A, RPS4Y1, OSBPL8, FUBP1, SERPINA1, CD2, DACH1, C2, SLC7A8, FCER1G, RAP1GAP, APOM, MRPL12, IFI44L, RBPJ, TACSTD2, CCL13, LYZ,
SPON2, CAPN3, NADK, DENND4B, MGP, CFI, CLEC2B, SPARC, ZMIZ1, TXLNA, FXYD6, CTSW, CROCCP2, SMG7, SERPINE2, ZBTB20, CBR4, PARP8, ACSL5, GZMK, GPR65, CCNL2, MXRA7, DCXR, N4BP2L2,
C5AR1, PODXL, STAB1, SLC6A8, RNF130, TNNC2, SRRM2, AKAP12, SHMT2, ANXA6, CFD, HDHD5, LY6E, C1orf115, HLA-DPA1, CYP3A4, IFITM1, TAGLN, WNT5A, RERE, F13A1, PMM1, C7, H2AC8, TEX30,
APMAP, KANK2, TGM2, GOLGA8A, RBM34, FLNA, CRKL, PMS1, BCL11B, CHN1, EHMT2, GPM6A, ANK2, NRGN, CD209, HERC5, IFI6, A2M, CELSR1, LBR, GALNT11, PDIA3, BRD4, ITIH1, SFTPC,
CXCL14, RGL2, CRISP3, MTARC2, PLCB3, TRPM4, MBOAT7, PAN2, KLRD1, ID4, PWWP3A, TBC1D31, CTSA, MLEC, SIDT2, RNASE2, PACSIN3, PDLIM5, YPEL1, LCP2, SYBU, PTN, PSMD4, F8, FZD10,
SLC16A1, PTPN22, APOC2, CHD7, CD3D, FLNC, DYSF, TIA1, SYNE1, FASN, BNIP3, HPR, PGGHG, ACTA1, MTARC1, GCK, MAFB, JARID2, COL6A2, RETN, CDC25B, LUC7L, RNASE3, MIA3

Link: https://ncbi.nlm.nih.gov/gene/1673
